Organism: Homo sapiens
Source: DSigDB
Evidence: expression signature from Connectivity Map microarrays

Up in MCF7 cells (1):
- HMOX1 (heme oxygenase 1)

Compound: dopamine
